Gene list: BA-19-VU85_10uM
Species: Homo sapiens
Database: Harmonizome dataset NIBR DRUG-seq U2OS MoA Box Gene Expression Profiles
Description: Dose=10uM, Irbesartan, Angiotensin AT1 Antagonists targeting AGTR1 (Novartis, 3749)
Link: https://pubchem.ncbi.nlm.nih.gov/compound/3749
Set type: drug perturbation
Association: gene-drug perturbation associations by differential expression of gene following drug perturbation
Measurement: gene expression by RNA-seq

Increased expression (18):
- RPL32 (ribosomal protein L32)
- SPCS1 (signal peptidase complex subunit 1)
- SF3B6 (splicing factor 3b subunit 6)
- SNRPD2 (small nuclear ribonucleoprotein D2 polypeptide)
- VPS35L (VPS35 endosomal protein sorting factor like)
- TIMM8B (translocase of inner mitochondrial membrane 8 homolog B)
- TNNT1 (troponin T1, slow skeletal type)
- PSMB7 (proteasome 20S subunit beta 7)
- MYL2 (myosin light chain 2)
- YWHAZ (tyrosine 3-monooxygenase/tryptophan 5-monooxygenase activation protein zeta)
- CTU2 (cytosolic thiouridylase subunit 2)
- TCP1 (t-complex 1)
- LAS1L (LAS1 like ribosome biogenesis factor)
- KRT81 (keratin 81)
- SRMS (src-related kinase lacking C-terminal regulatory tyrosine and N-terminal myristylation sites)
- HNRNPU (heterogeneous nuclear ribonucleoprotein U)
- PPDPF (pancreatic progenitor cell differentiation and proliferation factor)
- CAPN15 (calpain 15)

Decreased expression (234):
JPT1, HSPE1, UBA52, GUK1, LGALS3, ARL16, RPS9, CAPN10, BEX2, ANAPC11, RPS15A, RPL28, C19orf53, CCDC167, NUDT5, FGFR1, SNRPC, PSMD4, DPH5, CTNNBIP1, FAU, S100A9, PGK1, COX6A1, CDYL,
SEH1L, RPS10, TUBA1A, RPL38, MRRF, COPRS, C1orf122, COX7C, MPV17, OAZ1, LSP1, TUBA1B, RPL8, STRADA, MRPL14, ZNF7, MAST3, NDUFB2, GATC, SAT2, SERINC3, IKBKE, CDC27, RPL7A, STMN1,
TRNP1, PTP4A3, CREB1, TUSC2, RPL13A, XPO7, UPF1, HSPH1, IWS1, NDUFB8, POLR3E, DBI, PPP1CB, DYNLL1, PAFAH1B1, RPS3A, RTL8A, GRHPR, TMBIM6, ZFYVE27, COX4I1, MRPL13, DDR1, MRPL40, CATSPER1,
OSBPL10, NENF, NME1-NME2, PEX10, RPL15, UQCRFS1, ENAH, GABARAP, NDUFB9, SRSF9, CIRBP, PSME1, COL8A1, PPFIA1, UQCR10, MRPL51, RPS19, SMARCD3, EIF2B5, SETD1A, FGF1, WDR33, SUGCT, ZNHIT1, DCBLD1,
PRR3, BEX4, NDUFC1, SDF2L1, IFT122, ENHO, ZNF584, CUTA, SSR4, ARG2, PRDX5, RAB4B, GCC1, EIF3F, GPX1, CARD19, PWWP2B, CHD6, RPL6, IRGQ, RPL19, NUFIP2, CD9, MCRIP1, ATP5MG,
RPS6, EMC6, WDR24, SMDT1, POLR2I, ATP5MF, COPS4, MAP3K7CL, RPS3, APOBEC3B, RPLP0, RPL18A, SNRPB2, PIGW, ATP5MC2, TMEM91, BRD8, DOLPP1, RPL23A, WNT10A, CISD3, NT5C3B, RACK1, METRN, C19orf33,
OXSR1, LAMTOR4, LSM2, CCNB1, ERO1A, POLR2B, TMEM256, NUDT11, PLAUR, MZT2B, DR1, NDUFB5, TBC1D22B, RNF220, CKS2, RHBDF1, CWC15, FZD1, NME2, EFNA3, NOL7, NBDY, EIF2D, RAP1GDS1, EEF1D,
CDCA3, CLDN15, NCK2, MRPL43, CASP4, FAM120AOS, SPC24, NPRL3, CDC42EP3, UQCRQ, RAB31, URGCP-MRPS24, RPS23, RPSA, GPX4, JADE1, SCO1, TXNL4A, MGST3, ZNF394, RPL12, ZWILCH, YBX1, PITHD1, DDX11,
MEA1, UBQLN1, TP53BP1, PSMB1, ATP5F1C, BLOC1S2, CBX1, UFD1, STK38, LYSMD4, REEP3, SMG9, SIVA1, POLE4, PLPP4, TRAF4, MIEN1, PANX2, MND1, CIAO2B, ACO2, ARHGEF1, RNASE7, POFUT2, DHRS2,
SETD2, MRPL49, OBSCN, MEIS1, COPS2, ACTR3, NDUFB3, PHC1, TSTD1
